Perturbed factor: CEBPZ (DataSet_01_75)
Species: Homo sapiens
Database: KnockTF
Method: differential expression after knockdown or knockout of a transcription factor or cofactor; direction is not given

Most changed genes, in the source's order (500):
TAC1, INHBE, GDF15, UTS2, DDIT3, S100P, CNTN4, ASS1, ALDH1L2, TXNIP, TRIB3, CTH, TUBE1, SERPIND1, UPP1, SESN2, CEBPG, ECM2, PSPH, PCK2, CXCL3, TSLP, BEX2, SLC3A2, CEBPZ,
CXCL2, NIBAN1, ATF3, SYT1, MAL2, SLC22A15, LIF, HINT3, GBA3, NUPR1, CCNA1, SPP1, SGCG, CAMTA2, CBS, DDIT4, EGR1, JAG1, PPP1R15A, TMEM154, IL7R, MID1IP1, ARRDC4, IL24, SARS1,
CCPG1, GADD45A, CHAC1, TMEM45A, CLIP2, S100A1, C1QTNF12, KRT81, MRPL2, MAP1B, JDP2, STC1, RCAN1, PCDH9, VEGFA, SLC7A5, F2RL1, GABRG1, GPT2, PLTP, LY96, PMAIP1, CFAP263, NEK3, COL6A2,
GRINA, LOC100190986, AKNA, EPHX1, SKA1, PHLDA3, DNAJC17, ARHGEF2, SPAG4, TMEM187, BHLHE40, RBCK1, DNM1, KCNJ2, DKK1, EEF1A2, PPP1R1B, MIX23, AREG, CEBPB, PHGDH, LOC400655, SPRR2B, HMGA1, C3,
ST6GALNAC2, PKN1, COL15A1, BARX1, WARS1, MICAL2, FAM184B, H1-10, ABHD14B, SLC31A1, MMP3, GEM, TP53, ATP10D, LUM, SELENON, IFRD1, ALDOC, SPTBN2, TFPI2, MACROD1, GARS1, NEFL, KCNG1, NUCB2,
CRIP3, TPRA1, MTA1, SYTL2, GRB10, NFIL3, KLF4, ZNF580, AARS1, SNAI1, ZNF526, RPL39L, SCAMP4, CDKN3, FOXD3, LYPD3, PPDPF, GFPT1, RPA4, SLC43A1, NHS, CRIM1, ANKRD13B, DUS3L, PNKP,
ID2, PYCR1, ANKFN1, TGFB1, SLC44A2, ABCC2, TMEM192, FBXO2, YARS1, SLC1A5, NFIX, ZP1, TOX2, MAP2K2, BAX, ABTB3, FBXO17, IFIT1, SH2D1B, IER2, STK38L, COL6A3, RAVER1, BIRC7, TMEM268,
ADGRL4, ARC, FUT1, EGFL7, LIN28B, KCNT2, MAP1S, IL12A, VGF, SLC14A1, UBE2M, LONP1, TMEM106B, CEP70, REM1, PDZK1, ID4, MEGF10, RPS11, EIF4EBP1, TGIF1, MAZ, PRKAB2, CDC42EP5, CARD6,
TSC2, NUDT7, NCALD, CLDN1, INAFM1, CRLF1, ADGRB2, DDR2, KCNH8, SNAPC1, PTPRH, PLAGL1, KBTBD6, CGREF1, LEMD1, PTOV1, INHBA, UBE2QL1, SHMT2, PTPDC1, DAPK1, IL17RD, CARM1, CENPA, ZNF702P,
GALK1, CA9, CLSTN3, FRMD4B, ITGA3, MSL2, BMP2, LARP6, MCAM, YWHAE, DEPDC1, QSOX1, NME4, AHNAK2, GOT1, ISYNA1, CYFIP2, GULP1, RYR1, OGDHL, WNK4, SAT1, DRAM1, RBM47, XAB2,
TSEN15, TLE4, COL12A1, PODXL2, IL7, BLTP3A, PYGB, IL11, NRSN2, SMARCB1, CDCP1, PSAT1, PLD3, NT5M, NEK2, ZNF528, CLDND2, H2AC6, U2AF1L4, RHBDD1, PKIA, BIRC3, GINS4, ATP5F1D, IGSF8,
SLC33A2, ZBTB22, UBE2C, NR4A2, PTHLH, LCN2, AKR1C3, NPAS1, IRAK1BP1, PTX3, MMP10, ANKRD13C-DT, L3MBTL3, BBLN, LRRC4B, RLBP1, NR2F1, GADD45B, RNPEPL1, PCGF1, MAP4K2, GAS5, LSM2, DRAM2, CRYZ,
LYL1, PHYHIP, AVPI1, SLC1A4, ERN1, CHCHD10, PDGFA, PIGL, DIPK1B, UNC5D, IGFBP4, FLNA, ARG2, MTHFD2, DNER, KLF3, TSPO, ACTRT2, CNOT12, ARMC5, LRTM2, NPY1R, CRYL1, LHX8, CDK18,
HCFC1R1, TCEA1, NCAM2, ARPP21, OPHN1, AGRN, GPR85, DAB2, IFIT3, LRMDA, CYP2R1, SLC4A3, SORBS2, ZFPM2, FAM133A, DNAH14, TPK1, KCNG2, LOC374443, CDR2L, IFT70B, DYRK1B, CDRT15, CASP6, LRRC17,
SOD3, VSNL1, LENG1, MKNK2, KLF13, NFKB2, F2RL2, IRF2BP1, PLPPR2, KIF20B, CPA4, ARRDC3, ISL1, TM4SF18, CADPS2, LAMP3, SPNS3, H3-3A, CEMP1, CDKN2D, ZFP36, SMOX, SSC5D, FAM241A, HSPA13,
AGPAT1, TAPBP, TGFB1I1, PITPNM1, FBLL1, SLC7A11, IDH2, SCT, STC2, CDS1, DUSP5, EPHA2, TK2, FAHD1, ODF2, MREG, SLIT2, AIM2, PPP3R1, OLFML2A, WDR24, BFSP1, HERPUD1, SCARB1, NR1D2,
ZNF595, PDZD2, SHTN1, PAM16, AKIRIN2, SLC25A15, POC1B, JOSD2, CCNB1IP1, C3AR1, DLX2, FBXO33, HIBADH, THOC6, CSPG4, HAS3, CNOT3, A2M, PDP2, TSPAN12, AXL, ATP6V0E1, DRC12, KLF5, PI15,
RNF187, SOCS2, SLC1A1, SCD5, RHOF, FKBP8, MICAL1, TM7SF2, SMARCD3, PNPLA6, USP21, ITPKC, PTPRZ1, NOP53, FOSL1, FAM13B, FAM78B, BNC2, SF3A2, SAC3D1, LYZ, RBMXL1, PDLIM7, SLC67A1-AS, PELP1,
BAMBI, TPM4, PYROXD2, PLPP3, MRPL4, CES1P1, LRG1, FAM234A, STK32B, CLIP4, QSER1, HSPB8, KLHL28, PART1, PLCD4, LILRA6, E2F7, TFE3, CARS1, HIRA, ATG12, JSRP1, KIF14, LOC730101, CNIH3,
FBXL9P, FBXO6, RTN3, SLC39A4, ABCC5, SLCO5A1, HAND2, PLEKHH1, LRP5, MZT1, DTNB, ZNF41, TMC7, IMP3, SLMAP, ICAM1, RAD23A, JUNB, WDFY1, MND1, GLIPR1, HSDL1, PGAM2, SLFN5, GSC
